Organism: Homo sapiens
Source: Harmonizome dataset Tahoe Therapeutics Tahoe 100M Perturbation Atlas
Set type: drug perturbation
Association: gene-drug perturbation associations by differential expression of gene following drug perturbation
Measurement: gene expression by RNA-seq

Increased expression (71):
PLOD2, NDRG1, NAMPT, NRG1, HIF1A, PTK2, PRELID2, DHX15, PDE10A, EXT1, PRRC2C, ARID4B, CLTC, AHR, ALCAM, STC1, HSP90AB1, ZMYND8, ZFC3H1, HNRNPU, ASH1L, UBR5, TRIO, ELL2, SERPINE1,
EGR1, PLCB1, PARD3, HSP90B1, RNF145, PUM2, CXCL8, ZNF638, CHD1, IMMP2L, PMEPA1, BIRC6, RTN4, SERPINE2, SPAG9, PSD3, DSCAM, DLG1, AHNAK, MT2A, AKAP13, MAML3, KMT2C, HSPA5, REV3L,
NAP1L1, NPM1, CDH11, ZFAND3, UBE2D3, KANSL1, TPR, MYO1E, PPP6R3, FTL, DST, ANKRD12, ANXA2, PGK1, SENP5, RPL12, NR3C1, GPHN, SAMD4A, WDFY3, RABGEF1

Decreased expression (87):
ROBO2, TMSB10, LMO7, VIM, MMAB, PTMA, ARID2, CD44, FNDC3B, SLTM, LPP, EGFR, LIMS1, NALF1, IGF2BP2, ITGA6, ASPH, MAP4K4, PDE4D, ZBTB20, THSD4, ITGA2, HSP90AA1, ATP2B1, INHBA,
PABPC1, FN1, GBE1, TPT1, ENO1, TPM4, DCBLD2, HNRNPC, GAPDH, RPL37A, PRKCA, HNRNPA2B1, ADAMTS6, ARID1B, MYOF, DPP10, RPL35A, COL6A3, HMGA2, NKD1, PDLIM5, ACTG1, UBE2E2, NFAT5, RBPJ,
CD55, MED13L, RPS6, DOCK4, CDH13, RPS12, PDE3A, USP34, DYNC1H1, P4HB, RPS19, MACF1, ANKHD1, GCC2, KCNQ5, EEF2, PITPNC1, NAV2, TNS3, JMJD1C, CUX1, ZNF292, RPS8, ESYT2, AKAP12,
ITGB1, ERO1A, RPS3, DOCK5, LRBA, MED13, DNAJC5, WSB1, GOLGA4, PKM, EFNA5, P4HA1

Set: Erythromycin_NCI-H596
Erythromycin perturbation in NCI-H596 cell line (Tahoe Therapeutics)
